Organism: Homo sapiens
Source: DSigDB
Evidence: expression signature from Connectivity Map microarrays

Down in MCF7 cells (2):
ATF5, CYP1B1

Up in MCF7 cells (3):
CHAC1, CDH1, SLC7A11

Down in PC3 cells (3):
- CCN2 (cellular communication network factor 2)
- PTX3 (pentraxin 3)
- SERPINE1 (serpin family E member 1)

Up in PC3 cells (12):
- IL11 (interleukin 11)
- HERPUD1 (homocysteine inducible ER protein with ubiquitin like domain 1)
- STC1 (stanniocalcin 1)
- GRAMD1B (GRAM domain containing 1B)
- BCL2A1 (BCL2 related protein A1)
- SGK3 (serum/glucocorticoid regulated kinase family member 3)
- PTHLH (parathyroid hormone like hormone)
- SDF2L1 (stromal cell derived factor 2 like 1)
- ISG20 (interferon stimulated exonuclease gene 20)
- C8orf44-SGK3 (C8orf44-SGK3 readthrough)
- CD55 (CD55 molecule (Cromer blood group))
- CEMIP (cell migration inducing hyaluronidase 1)

Compound: CP-319743
